VRK3 knockdown 96h HA1E
Homo sapiens, Enrichr library L1000 Kinase and GPCR Perturbations

Set type: genes differentially expressed after knockdown, knockout, mutation or overexpression of the named gene
Resource: https://clue.io/

Up-regulated or higher (300):
RECQL5, RERGL, SENP6, CAPNS1, CREBZF, THADA, ANO3, RET, EIF4A2, DLGAP2, PDX1, RREB1, LOC440792, BCAN, PAX3, HSPE1, PSMD12, HSD3B2, CCNT2, LIAS, ANKRD1, RPL41, LOC100130331, ST8SIA5, GLB1,
HS3ST3B1, ASIP, TMEM80, MAP2K5, ZFHX2, CCT8L2, NPFF, TRAF4, ESS2, TULP2, KRTAP5-8, MTTP, LRTM1, UBA52, ADAMTS7, TDRD1, JARID2, MAPK14, KIR3DX1, ACSBG2, THTPA, SPTLC2, FNDC8, SEC31B, PRKY,
SRSF11, CSTA, ZBTB1, TNXB, OR7A17, APOH, LOC100507284, L3MBTL1, CNTN6, ZDHHC14, TRMT11, TADA3, RPS9, RPL39, GPR22, PDAP1, SMIM8, SNRPC, ALDOC, ADCYAP1R1, RPL37, CHRNB2, CDK13, SRRT, CFAP43,
PAK1, DDX28, CXCL2, RPS28, KCND1, CAPN10, TSGA10, ABCF2, EPPIN, ATP1B4, CHRNA2, RAB14, KLHL29, ZC2HC1C, IPPK, GYPA, MPL, ADGRG3, NAT9, LOC100134713, GYPE, EXTL1, OSGIN1, S1PR2, UBC,
EPHX2, POU2F2, PKNOX1, ARNT, CEACAM4, LARP7, ULBP1, HCFC2, N4BP2L2-IT2, SND1-IT1, ELSPBP1, RGR, ADAM29, ZBTB5, LOC100129250, TSR3, S100A4, RPL17, CYLC2, CYP2R1, APRT, ZNF571, MCF2L-AS1, COQ8B, TYW1,
EGR1, TREM1, TEX28, BCL2L10, STRN, MEPCE, LINC00115, TIAL1, RYR3, HEY2, SMCP, TCL6, FFAR2, RPS10, TRIM15, FBXL18, HGC6.3, YES1, PHC3, LBP, HSD17B3, MMS19, TESMIN, MFAP3L, RAX,
MTNAP1, ZNF221, SYK, RBBP9, NPY5R, EEF1A1, CTNND2, AFDN, BICD2, MYB, CACNA1I, CEP72, LAMA1, AFF4, PCIF1, RPL18, HCN2, CABP5, PRPS1L1, PDZRN4, AMOT, PTPN12, TP53TG5, S100A12, CYLC1,
GET1, TUBB7P, FABP1, WRNIP1, ZSCAN32, SNIP1, RPLP0, F9, CDKAL1, SHCBP1L, PHIP, PPEF1, FGF23, H4C7, STEAP1, RHO, RFC3, MIF, OASL, MTRF1, OGG1, CADM4, JRKL, RPS23, PRPF31,
TRBC2, SNX17, ZBTB40, REEP1, ZNF384, MFAP1, LOC100507619, ITGB3, PWP1, C5AR2, MMP16, BTN2A3P, NUP160, SERPINA10, ODZ3, CLDN15, TNFRSF12A, NOAZFP, KDSR, LOC100499177, ITGA9, ITGB3BP, FLJ20712, LRCH4, HEATR3,
GPC5, ARPC5L, GSTT4, AREL1, C1orf35, INSR, OR7E24, PLA2G2E, IL22, PRUNE1, HADHA, RARB, NPAT, AKAP6, FOXN2, PUS3, KCNA2, KIR2DL2, WNT2B, KCNIP1, TRPC4AP, ACHE, NOSIP, TAS2R14, ACTL7B,
NMI, ODF2, ZNF222, STAG3L4, KCNK13, ZNF274, RPL34, MYO7A, PHEX, CD1E, RPS15, SYDE1, ZNF224, EFCAB6, SMG8, P2RX2, RPS24, IST1, IFNA10, PRKCSH, PDGFA, CORO2B, PGK2, ZCWPW1, ZNF480,
NTSR2, PLEKHA8P1, EGR4, PPIA, CADM3, GAPVD1, DHX34, HACL2, PMS2P2, ADAM22, ACP1, AAMP, IRX5, VAV3, CDH15, MYH7B, NOX3, NIPBL, RPS18, RPL23A, SLC35A2, GPATCH1, SEC63, DIO3, TPT1

Down-regulated or lower (300):
TNFRSF9, HOXB3, PCBP1, GABARAP, ADRA1D, ELAC1, CLDN9, STAT4, CHGA, CLCN1, OTUD7B, SEC14L3, GUCY2D, PRDM9, TRPA1, CRYGC, LHB, ZNF117, VAC14, FOXB1, BPY2, TAGLN, NPVF, CCDC57, TRPC3,
FZD9, ZNF79, CARM1, EFNA2, SPATA6L, FOXL2, OXR1, NRG1, BRSK2, RGP1, RAB2A, ARMC9, GRM1, JMJD4, PBRM1, GPR50, CRYGA, KRT23, PLA2R1, PSMD9, TRIM46, ELF3, GABRA4, PSG3, CLIP1,
VPS28, TAOK3, MAP2K7, BTBD2, RNF40, PMEL, JMJD6, PMM2, GOLGA2P5, IL22RA1, SPAM1, GSTM2, LIG3, GTF2A2, NCS1, SCGB1D1, ARNT2, PHAF1, TRIM31, CBY1, FBXW10B, CS, DNAJC13, EXOG, MTAP,
TRPC7, LRRC8E, NDUFAF5, TBC1D29P, FGF5, PSG2, DOK3, VPS45, ZNF771, ADAM20, PRKCI, NUCB2, CLTB, JOSD1, HSPA12A, TRIM62, NT5M, MTMR8, CALY, FGF6, ADGRV1, RPE, TOX, FOXM1, ARHGAP11A,
SLC37A1, PPP1R3A, RBMS2, OR6A2, PAMR1, IL25, TREX2, ATP6V0A2, ASCL3, FKBP8, ANKRD34C, COLQ, TCF12, RND3, LRIG1, TAF13, TMEM151B, SIGLEC6, DVL2, CCL7, AMPD3, MEST, GNG13, SCUBE2, H2BC17,
NPR2, RUSF1, NCDN, NPFFR1, KRTAP5-9, LOC100287387, MISP, HTR6, DTX4, TBR1, KCNAB3, EMC9, SUPT5H, DMWD, PBOV1, SGCD, MYO3A, RERE, LCP2, LOC100093698, KCNC4, HABP4, GNAT2, FAM186A, DRD4,
SLC19A4P, TP53AIP1, H6PD, LHX5, KCNE1, TACR1, UBASH3A, MED8, NKAIN1, MFAP2, FOXN1, ADAMTSL2, OR1A1, FRS3, CA5BP1, CHFR, SCMH1, FBXO42, GPLD1, TPI1, PSMD2, NOL10, MYG1, TACR3, NHERF2,
PVT1, ALPP, FLJ22184, RBM4B, VAMP8, ZNF444, ATG10, TRAF2, MID2, TTC38, CRLF2, PYGO1, CD84, UBR4, DNAJC22, TMLHE, RAB40AL, SCNN1D, TPT1P8, DYRK4, AZGP1P1, DPF3, DHCR7, CAMKK2, PPARD,
IKZF2, SLC66A3, NTSR1, CD300C, YIPF4, VPS53, CACNA1B, TMCC1, RFXANK, IL9, JPH3, PMCHL1, KRT8, ACADVL, ATP6V1G2, NTN1, KCNQ4, TPM1, CDX4, PRKCQ, COL19A1, RIT2, ZNF219, SMG7, MMP19,
PSG4, PELP1, ZNF358, IGH, PTPN21, PSG11, KIF26B, DYNC1LI1, MZB1, IKZF4, PPP1R37, IL12RB1, SLC18A1, CA4, TMCO1, PYCR3, PRR5L, SEMA3D, TXNRD2, CDKN2A-AS1, SOCS6, CACNA1C, DDAH1, NAGLU, MAST4,
SCCPDH, PTPN9, SMARCC2, SRCAP, FGF3, BTNL2, PSMB5, AGFG2, IL10RB, PACC1, PFN1, TFAP4, SUZ12, ASB1, ZPR1P1, PIK3R5, NDOR1, ERC2-IT1, BMP15, RPS6, STUB1, BRD7P3, PLA2G15, PPM1B, CLSPN,
ADCYAP1, FOXL1, ST8SIA2, POU6F1, SP2, RUNX1T1, RMND5B, NR2F6, P3H3, CCDC85B, NAPG, ZNF74, PEA15, IL1RAPL2, TIMM50, ADAM7, CTPS2, BMP5, PTPRF, SVEP1, TEX11, PPIL2, SDK2, DFFA, CNGB3
